GPR153 knockdown 96h PC3
Homo sapiens, Enrichr library L1000 Kinase and GPCR Perturbations

Set type: genes differentially expressed after knockdown, knockout, mutation or overexpression of the named gene
Resource: https://clue.io/

Up-regulated or higher (300):
ABCD2, ABL2, ABRAXAS2, ACOT11, ACR, ACVR1B, ADAMTSL4, ADM2, AFDN, AGGF1, AMBRA1, AMELX, AMH, ANKRD40CL, AP2A2, APOBEC1, ARHGAP26, ARHGEF4, ARHGEF9, ART1, ASB1, ASS1, ASTN1, ATAD5, ATP5IF1,
BANP, BICRA, BID, BLK, C11orf71, C1orf216, C22orf31, C5AR2, CACNG2, CACNG5, CADPS2, CAMK2A, CAMSAP2, CBLB, CBX8, CCDC33, CCDC69, CCL27, CCN2, CCNJL, CD209, CD84, CDK5RAP1, CETN1, CFAP46,
CHN1, CHPT1, CIC, CLCN7, CLDN14, CNKSR2, CNOT1, CNOT8, COL4A1, COL9A2, COX4I1, COX6B1, CPSF4, CROT, CRYBB1, CRYBB2P1, CSNK2A2, CYLC2, DCAF4, DCC, DDR1-DT, DEDD, DENND6B, DHRS1, DIO3,
DKFZP434A062, DLG2, DNALI1, DOCK9, DUSP21, DYM, EDA, EDN2, ELMO3, ELOA2, EOLA1, EOLA2, ERCC2, ESR2, ESS2, EXTL1, FBXO28, FBXW10B, FBXW4P1, FEM1C, FNBP4, FOLR2, FOS, FOSL2, FOXA1,
FRMD4A, FSHB, FZD9, GAB1, GAK, GBX1, GHRHR, GID8, GJA9, GLI2, GPATCH2, GPR12, GPR22, GPRC5D, GRID2, GRM1, GRM2, GRM5, GRM7, GRPEL1, GSTO1, GTPBP2, H2AP, HAND2, HDAC11,
HDLBP, HECW1, HGSNAT, HIPK2, HNF1A, HTR3B, IER3, IFT27, IGFBP3, IGHG1, IL12A, INPPL1, INSR, IRAK3, ITIH4, ITPKC, JPH3, KCNK12, KCNV1, KIAA0087, KIF17, KLF5, KLHL22, KLHL4, KRT36,
KRT38, KRTAP2-4, LAT2, LDHAL6B, LINC00260, LINC00652, LINC03124, LOC100287483, LOC100507424, MAP1LC3B, MAP2K1, MAP3K13, MASP1, MAST2, MBNL3, MCCC1, MCF2, MED20, MGAT5, MICU1, MOCOS, MOGAT2, MPC2, MROH7, MRPL35,
MYO15A, MYO15B, MYO16, MYO1A, MZT2B, NASP, NCOR2, NGB, NIPAL2, NKX2-1, NOX3, NPHP1, NPPC, NR2E1, NTF3, NXPH3, OCA2, OCM2, OLFML1, OPRM1, OR11A1, OR2B6, OR2J2, OR2J3, OR52A1,
OR7E156P, PAPOLG, PCDH8, PCDHA6, PDHA2, PDPR, PDX1, PHGDH, PITPNM1, PLA2G4C, PLCH1, PPARD, PPIEL, PPM1F, PPP6R2, PRPF6, PSG11, PSG7, RAB36, RANBP10, RANBP9, RARG, RARS2, REM1, RERE,
RGL1, RHD, RLBP1, RMC1, RNASEH2B, RNF32, RPGRIP1L, RUNX1, SAG, SAMD4B, SBNO1, SCNN1A, SEMG1, SEMG2, SETD4, SI, SIGLEC6, SIGLEC9, SIRT1, SLC20A2, SLC38A7, SLC39A1, SLC6A5, SLC8B1, SLC9A3,
SMG7, SMG8, SNAP29, SNHG3, SNTG2, SNX16, SP100, SPARC, SPATA1, SPG7, SRPX2, SSX3, ST14, ST7, STAMBPL1, TACR1, TAPT1, TAS2R1, TBC1D29P, TBC1D2B, TBR1, TDRD1, TEF, TFIP11, TICAM1,
TIMM17A, TJP3, TMEM50A, TMPRSS15, TMSB4Y, TNFSF18, TRIM10, TRIM23, TRIP11, TRPC7, TSSK2, TTC22, TTTY2, UBR2, UBXN2B, WASL, WDR91, XRCC3, ZBED1, ZFHX2, ZFP36, ZNF207, ZNF287, ZNF771, ZNF79

Down-regulated or lower (300):
NOP14-AS1, PPM1B, XCR1, ZNF174, BUB1, TIMM9, CNBP, PSMB6, SEMA4A, MINDY1, SLC25A42, RBM42, CILK1, SCN9A, ABCC4, RNF8, ZC3H11A, NEUROG2, ILK, KIF1C, LMAN1L, RAB40AL, SEMA6C, CHMP4A, CD180,
GTF3C1, MCM3, ITGA4, DR1, PRRG2, UFSP2, CUL7, TMX4, EMC1, KIF4A, LOC100287590, SKA1, INTS3, PRKAA2, GBX2, NBR1, PCDHB1, RBM26, EEF1E1, DCAF17, JAK3, MYT1, MAP3K12, RBFOX1, BLCAP,
KMT2D, CLCN5, LRRC3, CYP3A43, ASNSD1, SPATA31C2, F5, PRKN, PIEZO1, SLC52A2, BCLAF1, NAA15, METTL13, KLF12, EZH2, SLC9D1, TBL1Y, RASSF8, RASA3, AKR1B1, AGTPBP1, C11orf21, NRTN, OSGEPL1, CLCNKB,
TREX2, RPLP1, ERMP1, PCDHA5, CD3G, PMS2P1, FAM20B, PSD, MON2, NKX3-1, GABRG3, SMG6, PUF60, NUDT18, KCNK10, RMI1, TJP1, USP7, PKD2L1, ISL1, PFKFB2, RHEB, LRRC61, SMCHD1, MPPED1,
INTS12, RALA, MECP2, KIR2DS1, PRPF38B, MYOZ1, SIM1, AURKA, PIGV, SLC24A2, ROM1, HERC1, MAP1LC3C, TMCO6, STUB1, HCFC2, ZBTB7C, COG2, RALB, TRAP1, THNSL2, RCAN3, SLC17A1, CDC25B, PKP4,
SPAG11A, MKI67, BIRC5, CENPO, YBX2, NQO2, ACOT9, GMEB1, JPH2, RBM48, ZFP64, LYZ, PAX3, NELFA, TNIP2, AP3B1, ANGEL1, SPACA9, SLC22A17, CFB, RRP9, PTPA, OSTF1, SKIC8, SAFB,
ANAPC13, MRPL20, TRDMT1, DICER1, ZP2, STX18, DYNLT1, UBE3C, ITGB5, RPS12, VPS54, CCL17, CENPF, SACM1L, ZNF764, CALY, DLGAP5, DIO2, KLHL1, TOP2A, TAS2R8, NRF1, SLC16A8, CSNK1G3, TTTY15,
FMO6P, FGF8, PDSS2, MUS81, DNAH17, DZIP3, JMJD7, ASB7, EEF2KMT, FAM66D, LBX1, TBC1D30, TRIM68, EPB41L4A-DT, MYCN, CUL4B, CST8, RAX, GVINP1, CTCF, FRMD4B, FGF20, PIDD1, CCNB1, SORT1,
LSM5, TBX19, TAF1A, GNL3, ATP5MC2, RPL7, RAD51, EYA4, DSCC1, AFF3, KYAT3, COA4, THOC7, TM2D1, LYPD1, SLC9A5, HTR7P1, NUP160, BCL2, ABCB8, ZBTB6, ZIC4, FAM120C, NRL, SPDL1,
HMGN2, SLC13A4, GOSR2, SRSF5, P2RY6, GSTM2, SLC22A11, BIRC7, TBC1D1, CAMKK2, FUBP1, MRPL44, WDR76, ID2B, STIL, CHAC1, PIN1, ATP2C1, DAG1, CDC27, CD80, TMED10, IFNG, RASA1, XPA,
KPNB1, CDC25C, DCLRE1B, TCP1, NPEPL1, HS3ST3B1, MPHOSPH9, AURKC, HJURP, TAF6L, RNF38, SHCBP1, PRF1, EXTL3, MSMO1, TNP2, BRIP1, ARL6IP5, BORA, GDNF, NUP188, KCTD14, IL4, WFDC8, KIF20A,
IARS2, AGO3, RPL6, H2AZ2, PPCDC, YEATS4, NOS1AP, CENPN, ANP32B, ABCA2, ASPSCR1, SMS, CROCC, LOC100507630, MLL4, WNT3, NCR2, SLC66A3, POMT2, ITGAE, PAX1, CCDC134, RTN4, SRGAP2, MAP2K5
